Set: BRD-K46056750_AZD-7762_SKBR3_3_h_0.04_um
Species: Homo sapiens
Database: Harmonizome dataset LINCS L1000 CMAP Signatures of Differentially Expressed Genes for Small Molecules
Set type: small molecule perturbation
Association: gene-small molecule associations by differential expression of gene following small molecule perturbation
Measurement: gene expression by L1000 assay

Increased expression (42):
- SDC2 (syndecan 2)
- 1060P11.3
- TAGLN (transgelin)
- UGCG (UDP-glucose ceramide glucosyltransferase)
- CFH (complement factor H)
- FGF13 (fibroblast growth factor 13)
- LAMP5 (lysosome associated membrane protein 5)
- HPGD (15-hydroxyprostaglandin dehydrogenase)
- DNAJC12 (DnaJ heat shock protein family (Hsp40) member C12)
- AURKA (aurora kinase A)
- TENT5A (terminal nucleotidyltransferase 5A)
- FBP1 (fructose-bisphosphatase 1)
- RPS27L (ribosomal protein S27 like)
- MAPKAPK2 (MAPK activated protein kinase 2)
- KLF10 (KLF transcription factor 10)
- MFAP3L (microfibril associated protein 3 like)
- CCN1 (cellular communication network factor 1)
- CXCL14 (C-X-C motif chemokine ligand 14)
- RCAN1 (regulator of calcineurin 1)
- CSRP2 (cysteine and glycine rich protein 2)
- HOPX (HOP homeobox)
- NFKBIA (NFKB inhibitor alpha)
- CCL19 (C-C motif chemokine ligand 19)
- PON3 (paraoxonase 3)
- FABP7 (fatty acid binding protein 7)
- GREM1 (gremlin 1, DAN family BMP antagonist)
- PDZK1 (PDZ domain containing 1)
- CXCL13 (C-X-C motif chemokine ligand 13)
- TSPAN8 (tetraspanin 8)
- SLC39A8 (solute carrier family 39 member 8)
- PDGFC (platelet derived growth factor C)
- CXCL12 (C-X-C motif chemokine ligand 12)
- CHN1 (chimerin 1)
- GRB14 (growth factor receptor bound protein 14)
- PTGDS (prostaglandin D2 synthase)
- TSPAN13 (tetraspanin 13)
- TES (testin LIM domain protein)
- GATM (glycine amidinotransferase)
- HDAC6 (histone deacetylase 6)
- HSPB8 (heat shock protein family B (small) member 8)
- SLC27A2 (solute carrier family 27 member 2)
- STK26 (serine/threonine kinase 26)

Decreased expression (29):
ADIRF, ARNT2, CASP10, CD14, CHST15, CX3CR1, FAS, FCGBP, GBP2, HBB, IFI16, IFITM3, IGL, ISYNA1, KCTD12, KLK10, MTERF3, NID2, NT5DC2, OLFM4, RARRES1, S100A9, SELENOP, SERPINA1, SERPINA3,
SLC2A5, SLPI, VSIG4, VTCN1
